# Coumestrol

Organism: Homo sapiens
Source: Enrichr library LINCS L1000 Chem Pert Consensus Sigs
Set type: genes differentially expressed after treatment with a drug or compound
Resource: https://maayanlab.cloud/sigcom-lincs/#/Download

Up-regulated or higher (244):
ACAT2, ACSL1, ACTN4, ADCY9, ADIPOQ, AGR2, AHSP, AKAP9, AKR1B10, AKR1C3, ALOX5, AMIGO2, ANP32A, ANPEP, ANXA4, APBB2, ARHGAP17, ARHGDIB, ARL5A, ARMCX2, ATP10D, ATP6V1D, ATXN1, AUTS2, AZGP1,
BLNK, C2CD2, CA12, CA2, CA4, CALML5, CALR, CASP1, CASP10, CASP7, CAV2, CCDC86, CCNC, CCR7, CD36, CD70, CDC20, CDC25B, CEACAM6, CHMP4A, CHN2, CHRNA1, CITED2, CLCA2, CLIC4,
CLTC, CNN3, COL4A5, CPE, CRISP3, CRYAB, CRYBG1, CST3, CX3CR1, CXCL14, DAB2, DEFA5, DEFA6, DHRS9, DKK1, DLD, DLG1, DLX2, DMBT1, DNAJA3, DOCK9, DPYD, DUSP11, ECHDC2, EDEM3,
EFHD1, ELP1, EPB41L4B, EXT1, FABP1, FABP4, FGFR3, FNBP1, FRYL, FXYD3, FZD2, G6PD, GALNT3, GALNT7, GDF15, GNAS, GNE, GRIA2, GSTM3, HBB, HDDC2, HEBP2, HOXB2, HOXB6, HOXB7,
HYOU1, ID3, IGFBP5, IL13RA1, INAVA, ITGA6, ITGB7, ITPRID2, JCHAIN, KAZN, KCTD12, KLHDC10, KRT18, KRT20, LAMB1, LEF1, LGALS1, LGALS3, LHFPL6, LIMA1, LIMCH1, LMNB1, LMO2, LPAR6, LRRC17,
LY6E, LYZ, MAP3K4, MAPK6, MARCKS, MCFD2, MDFIC, MEOX2, MET, MMP7, MNDA, MS4A3, MSL1, MSRB1, MTERF3, MX1, MYBL1, NFATC3, NFE2, NID1, NME4, NRP1, NRXN3, NTS, NUAK1,
NXN, ORC1, P3H2, PAFAH1B1, PAXBP1, PCGF3, PDAP1, PDE4A, PDGFC, PDGFD, PEG10, PERP, PHACTR2, PHLDA1, PKM, PKP4, PLA2G2A, PLAAT3, PLAC8, PLIN3, PLK1, PMM2, POLR2I, PPARG, PPM1H,
PPP1R3C, PPP2R5E, PRDX2, PROM1, PUDP, PYCARD, RASGRP1, RBM26, RBMS1, REG1A, REG1B, RHOBTB3, RND3, RNF6, RTN2, S100A10, S100P, SCUBE2, SEL1L, SELENOP, SEMA3C, SERHL2, SLC39A6, SLC4A1, SMC1A,
SNX10, SON, SOS1, SPINK2, SRGN, SRP72, SRP9, SST, STARD7, STEAP3, STUB1, SUB1, SUMO3, TACSTD2, TBC1D9, TBL1XR1, TFPI2, TGFB1, TGFBI, TIA1, TNFSF10, TNNC1, TOX3, TPBG, TPD52,
TPD52L1, TPM4, TRAF5, TRIB3, TTC3, TXNDC9, UBE2E3, UCP2, VAMP8, VLDLR, VPS28, VPS72, WNT5A, ZEB1, ZNF217, ZNF43, ZNF586, ZNF83, ZNF91

Down-regulated or lower (244):
ICAM4, ATP6V1B2, TSPAN4, KRT5, MCOLN1, KHDRBS3, PLGRKT, CES1, CUX2, GFPT2, FMO3, SIRT3, MOXD1, PHLPP1, TEX10, SMAD2, SLC16A1, SH3TC1, TMSB15A, RPS4Y1, APOC1, SLC2A3, EPHX2, GC, CAMLG,
TCTN2, KCNMA1, VPS4B, IMPDH2, SERPINB2, CD81, FUCA1, SPRR2B, MEIS1, FBLN5, EGR3, GLA, LGALS3BP, RRAGD, MT1HL1, BCHE, NUDT11, KCNN2, TCEAL2, DUSP2, AQP9, AEBP1, LRRC15, UAP1, CHP1,
GCH1, NFATC1, PI3, MCAM, SFRP4, POLR2F, SNRPD3, CSPG5, HDGFL3, SAT1, CD8A, HMOX1, TUBB6, GAS1, ATP6V0E2, NBL1, MT1H, STEAP1, MYH11, ICA1, TGFB1I1, EEF1D, OLFM1, PDGFRL, POLR3G,
TRAF3IP2, F12, HS3ST2, BHLHE41, CTH, GZMK, BPHL, FOSL2, TSPO, IER3IP1, SLC27A5, NKX3-1, PELO, FRAT1, ARG1, DDIT4, HSD17B4, FXYD6, CHGB, MNS1, EIF1AY, TM4SF4, RBFA, RELB, HS1BP3,
CSRP1, TNFRSF21, ACOT13, CRISPLD2, CD9, VNN1, GCA, SLC39A14, MT1X, PUF60, CCL21, GLUL, IMPA1, AKR7A3, DAXX, PPP1R13B, CCL18, GCAT, EIF4A3, CXCL13, PTN, MAGEA3, BMP2, CYP2C9, CYFIP2,
TXNL1, PCP4, NME5, ACAT1, CSNK1E, PIK3IP1, VCAM1, PLP1, CYP2A6, ICAM1, COL14A1, MED21, NKX2-1, DPP6, BCL2A1, SORBS3, CXCL9, C1QB, ALDH1A3, KDM5D, ALDH3A2, TFF2, TBCD, MLF1, DNAJB1,
SORBS1, PRDX4, ENO2, HMGCS1, SERPINB4, NOP53, LYRM4, CNN1, SERPINB6, COMP, TOX, HSPA2, NR2F6, UGT2B15, OAT, DYRK4, FBXO11, IL6R, PCNA, CTSB, PFKFB3, HSD11B1, KLRK1, SFTPA2, CPS1,
FTH1, FBLN1, GREM1, LSR, CYB561, HEXB, IFT27, ENTPD6, PEX5, MAOB, TRIOBP, USP9Y, SPRR3, JMJD6, MATN2, PFKP, SCG5, INHBA, TTI2, EIF3L, DYRK3, C1S, RBPMS, GOLT1B, TMOD1,
MT1F, LTA4H, PHACTR1, AGTR1, MAFF, KLF9, SRD5A1, CLU, ANG, PER2, SERPINB3, CLCC1, C7, ARC, DENND2D, CDC42EP4, LMO3, SQSTM1, SPATA20, HPSE, TH, RRAS, CPM, PRELP, KRT14,
THG1L, ATP2B4, E2F2, ISL1, C1R, PRKCQ, ZNF331, DIO2, TMEM14A, DCXR, HMGN5, DRC9, ISG20, DDX3Y, RRP8, ALDH3A1, GPR137B, BRD2, WDR7
